Organism: Homo sapiens
Source: Harmonizome dataset LINCS L1000 CMAP CRISPR Knockout Consensus Signatures
Set type: gene perturbation
Association: gene-gene associations by differential expression of gene A following perturbation of gene B
Measurement: gene expression by L1000 assay

Increased expression (248):
HS2ST1, HSPB1, BMP4, HERPUD1, MT1G, MBOAT7, CD55, CA12, CD9, PCP4, TPD52L1, CSRP3, TNFSF10, MT1X, LXN, HSPA1A, NRGN, MT1H, LIMS1, INPP4B, RNF43, MT1F, RHOB, PLAAT3, IL6ST,
TCL1A, ARPP19, PPP3CA, H1-2, PRAME, LSM5, KLHL24, HSPA6, SCNN1A, SAT1, SPOCK1, CTSH, SYT1, HEBP2, APOC1, COMT, EPS8, MT1HL1, CTBS, FUCA1, ISG20, PLOD2, CD46, SH3YL1, PF4,
PHACTR2, ELF3, LSR, NNMT, RELB, ALDH3A2, FOXO1, ACSL1, OSBPL10, HOXB6, SMAD3, RUBCNL, MT1E, PLSCR3, MT2A, FKBP5, SH3GLB1, GLRX2, DUSP1, ALOX5, CEACAM5, MYO6, POLR1D, TPSAB1, SNAP23,
TM7SF2, RAB13, MERTK, CTSB, KRT18, SEC62, EAF2, BIK, CST1, PPP1R15A, LRBA, MMP1, CD163, FADS3, COL5A2, EZR, ENC1, MIOS, CARMIL1, MYO5C, DRAM1, MICAL2, PLD3, H2BC5, GAD1,
CXADR, CYFIP1, H2AC8, DNAJB9, KYAT3, SELENOF, ALDH1A1, ZNF277, CREB3L2, GJA1, CORO1B, MRTFB, MMP12, MZT2A, H2AC25, HSPE1, ICA1, ATP2B1, CHIC2, OLA1, HOXB2, GNS, AMH, IRF7, CLEC2B,
RGS4, CRYM, TPST2, PIEZO1, EIF5B, TGIF1, TMEM126B, SLC12A8, RRAGC, ANO3, ASXL2, H2BC9, PPBP, MICA, NUDT4, COCH, APOD, ZMYND8, NPC2, QPCT, BCAS4, SMURF2, CD2AP, F13A1, EPCAM,
FCGR2A, LRP4, DDIT3, BAZ2B, C21orf91, CEACAM1, KANK1, ABCC1, ATP6V1D, DLX5, NUPR1, SERPINH1, S1PR4, LEF1, GNL2, ACOT13, JUNB, COL11A1, ANKRD12, PTK2, USP3, GPR88, MAOA, THOC2, F5,
SNAP29, HTATIP2, PALM, MEF2C, PERP, ADAP1, WIF1, FNDC3B, BTK, NFE2L3, ARMCX3, SSB, PRSS21, TDO2, BBLN, GNG7, ARL4A, PCCB, CADM1, GPX7, NPY, AHNAK, GSTO1, CITED2, PIR,
P4HTM, ACTN1, TMPRSS2, NXN, BMPR2, MFSD1, KDELR3, OSBPL8, GSPT1, MECOM, IGF2R, PRKACB, PEX11A, MUC4, TBC1D2, TMEM134, NTS, EIF2AK3, PDGFC, UQCRH, RNF6, MRPS31, IFT57, ZMPSTE24, ERBB3,
NDUFV2, CCDC59, CEMIP, SLCO4A1, YAP1, ERBIN, CDK2AP2, FAF1, POU2AF1, HDC, MX1, RALB, UXT, REXO2, BATF, CACNA1A, TXNRD2, LYRM4, BLNK, MYO5A, GRB14, PIK3IP1, TMEM106B

Decreased expression (249):
XPO7, FABP7, ADO, FIS1, CXCL12, ANK2, CX3CR1, NLGN4X, PTGER4, FCGBP, EGR2, SPRED2, COL14A1, BHLHE41, ZIC1, PTN, TMEM255A, PEG10, FXYD6, FGFR3, EEF1A2, PDLIM3, SNX7, ID4, SOX11,
CD1E, TOX, FNBP1, SLC4A4, IGFBP6, DIPK1A, PDGFRL, ADA, SGCE, AGT, RPS4Y1, SRPX, FHL1, TRIM36, REEP1, NES, RET, OGN, LGALS3BP, TSPAN7, RNF4, ADH1B, PADI2, GSTT1, GATM,
GAS1, FBLN5, SSPN, TADA2A, PCOLCE2, MARCKS, ALDH1A2, GPX3, TNFAIP3, ACKR1, ACTA2, NOVA1, ITGA4, C7, CCN5, HOPX, PRR5L, DPYSL3, ACTG2, LIMCH1, ATP1A2, INSM1, PEG3, LCP1, BEX1,
SYNM, CPE, COL4A6, METRN, LTF, CDC20, OLFM1, ITGB2, SORL1, ARPC1A, PGBD5, SLC27A6, RNPS1, ADAT1, LGALS1, MFAP4, NFASC, FMO2, NKX2-2, TFPI2, A2M, PI3, WWTR1, MYH11, TTN,
SRI, WNT5A, NR2F1, CPVL, MAB21L1, SPARC, CSE1L, GPC3, KHDRBS3, FAM107A, HNMT, PODXL, TUBB2A, SLC17A6, CSRP2, EPB41L3, UBR7, NIBAN1, HSD17B2, CD1A, C3, PTHLH, PLN, G0S2, AZGP1,
LAMP3, ROBO1, SRC, ZFPM2, CHI3L2, TMOD1, PXDN, TSPAN8, ITM2A, PCSK1, SCGB2A1, MYOZ2, CLU, JPT1, KCNE4, CRABP1, POPDC3, WIPF1, ARID4A, NTRK2, SHOX2, CRYAB, ADD1, CD1B, HTRA1,
PCDH17, CD8A, ELOVL4, CHRNA9, TUBB4B, STMN2, CXCL5, TARP, PMP2, C14orf132, MFAP5, PALLD, NRN1, IFRD2, PDLIM2, JAK1, MB, SPARCL1, CCL19, PNMA1, SEMA3C, NRIP3, DNTT, PBK, CTNND2,
LPAR1, IL13RA2, GAL, CLCA2, PLLP, ZNF423, DEPP1, STK17A, ACTB, C9orf40, RTN1, BAHCC1, AFP, DPYSL2, TRPC1, TUBB2B, PDGFRA, SFRP4, NSD2, TRMT5, RGS5, FABP4, IMPDH2, COL6A1, GALNT6,
KCTD9, CORO1A, MREG, ASCL1, CEBPA, S100A7, ALOX5AP, ADH1C, CYP26B1, MCM5, PNMA2, RCAN2, HLA-DQA1, PRPF8, STEAP3, TNC, BEX3, HNRNPAB, TNS1, COL4A3, NHERF1, SUPT16H, ARPC1B, PLAGL1, COL21A1,
KIF4A, SRSF6, CAV1, SCG5, OLR1, CD302, CDH1, LRP12, SPINK2, CADPS2, TIMP3, EHHADH, SPINK1, PPP2R2B, SEPTIN9, PSRC1, ISOC1, MEN1, MCM2, KLHL41, SCD5, IL32, LPCAT1, HSPB8

Gene list: BAK1
BCL2-antagonist/killer 1. The protein encoded by this gene belongs to the BCL2 protein family. BCL2 family members form oligomers or heterodimers and act as anti- or pro-apoptotic regulators that are involved in a wide variety of cellular activities. This protein localizes to mitochondria, and functions to induce apoptosis. It interacts with and accelerates the opening of the mitochondrial voltage-dependent anion channel, which leads to a loss in membrane potential and the release of cytochrome c. This protein also interacts with the tumor suppressor P53 after exposure to cell stress. [provided by RefSeq, Jul 2008] (NCBI Entrez Gene Database, 578)
Link: https://ncbi.nlm.nih.gov/gene/578
